# Alkbh1 Leads Diploid Somatic GSE150936 1

Organism: Mus musculus
Source: Enrichr library RNAseq Automatic GEO Signatures Mouse
Set type: genes differentially expressed between conditions of a GEO RNA-seq study

Up-regulated or higher (250):
Rrm1, Sfrp1, Lamc2, Mypn, Nf2, Tuba1c, Ppp5c, Pa2g4, Gm5391, Itga2, Wdr62, Alcam, Ezr, Tubb4b-ps1, Rhob, Hmgb3, Gm7067, Cks2, Tubg1, Kif20b, Srsf1, Ncapg, Mylk, Ezh2, Stmn1,
Mfn2, Crhbp, Flnc, Cenpf, Mcm5, Tubb4b, Smc1a, Aurka, Mrps23, Tubb4a, Sipa1l3, Gm5422, Ifrd2, Dnajc9, Kif18b, Bag3, Enc1, Ube2s, Pgp, Gm12479, Prkar2a, Ncapd3, Hnrnph1, Arhgap11a, Psmd11,
Ccna2, Skp2, Nsd2, Slc2a1, Col4a6, Pappa, H2ac5-ps, Iqgap3, Tuba1b, Foxm1, Sf3b3, Smc2, Fen1, Dkk1, Macroh2a1, Cdk2, Ndufaf8, Pgam1-ps2, Xpo6, Cdkn3, Gm6963, Qsox1, Gm15937, Uhmk1, Ptchd4,
Hsp90aa1, Gm8864, Kif11, Kif20a, Pcna-ps2, H2az1, Mcm4, Smc4, Prps1, Cse1l, Cited2, Pttg1, Rbm14, Myo10, Cit, Crim1, Dusp4, Mybl2, Cep78, Hnrnpab, S100a6, Tbc1d1, Psmd3, Txnrd1, Ugcg,
Hspa4, Gpx1, Ptprf, Cops6, Slit2, Kpnb1, Eif4g1, Cpeb2, Ncapd2, Pea15a, Csrp2, Gpat3, Lox, Lzts1, Dek, Melk, Hcfc1, Ddx10, Mcm3, Ankrd1, Rad51, Gm4874, Gm11223, Bub1, Itga3,
Shcbp1, Rras2, Prdx4, Tubb6, Rpl10a, Diaph3, Nup85, Upf1, Ncapg2, Krt19, Plk1, Hspa8, Uggt1, Trip13, Fkbp4, Herc4, Gm13176, Actn4, Ubash3b, Gm17383, Serpine1, Ranbp1, Ndc80, Ndc1, Cdc20,
Tfrc, Espl1, Smarca4, Ankrd52, Nrg1, Fubp1, Actn1, Nmt1, Sdc1, Cnot1, Kif2c, Pkm, Dync1h1, Gm5596, Gm42464, Ilf3, Psmd2, Prc1, Ncaph, Dhx9, Rangap1, Ckap5, Col4a5, Nup205, Lmnb2,
Cenpe, Top2a, Fanci, E2f7, Slc7a11, Mthfd1, H2ax, Gm7856, Id3, Axl, Kif23, Csnk2a1-ps3, Eno1, Oxtr, Hspg2, Slc7a5, Smtn, Hnrnpa2b1, Mboat7, Smurf2, Ccnd1, Hnrnpm, Kif4, Thbs1, Nomo1,
Timeless, Gm5511, D430041D05Rik, Rgmb, Mllt11, Ect2, Cd44, Mtcl2, Gm14892, Anp32e, Dtl, Hmga1, Eif5a, Tubb5, Tmppe, Nup107, Tyms, Lrrn1, Efemp1, Hmgb2, Gtf3c5, Cyfip2, Calm2, Gm5739, Cip2a,
Ccnb2, Rrm2, Psmd1, Pik3r3, Tmpo, Map1a, Raph1, Hnrnpc, Gm16459, Tpx2, Gm13007, Anln, Ppif, Flnb, Arl6ip1, Alg8, Cdkn1a, Igf2bp3, Itga6, Igfbp7, Lmnb1, Mcm7, Nav3, Ptbp1, Pfkp

Down-regulated or lower (250):
Ergic3 Eif4b Wdr81 Fnbp1l Ada Sema6b Nfatc4 Ebf1 Psap Pcbp2 Tgfbi Wdr13 Lrrc17 Sbno2 Vcan Nynrin Sqle Pld3 Ctdsp1 Nptx1 Nfix Mmp2 Serf2 RP23-419K14.11 Eef1a1
Actg1 Jun Six1 Qki Calcoco1 Eef2 Wsb1 Col3a1 Cpxm1 Cxcl12 Timp3 Ypel3 Nab2 Rpl5-ps2 Gm12461 Antxr2 Zc3h11a Srp9 Cd63-ps Tmem65 Ptms Chsy1 Cd81 Kcnma1 Tgfb2
Pycr1 Rpl17-ps5 Smpdl3a Col1a1 Six4 Uhrf2 Nefm Mmp14 Emilin1 Fibin Rgs2 Foxp4 Btf3 Zfp503 Srebf1 Fmnl2 Cemip Mfap4 Pam Zic2 Sqstm1 Pdlim7 Irf2bpl Rps6ka2 Mrc2
Epha3 Mdfi Junb Itga10 Tnc Fads2 Olfml2b Ldb2 Rpl28 Svil H2-K1 Gm8458 Shb Gja1 Bmp1 Runx1t1 Cdk14 Nr2f1 Cpe Sox4 Srebf2 Sdk1 Fbxo32 Jag1 Fut8
Tbc1d8b Tnnt1 Qars1 Asic1 Limk1 Tenm3 Kdm5b Tpt1 Gm12291 Bgn Ostc Col5a2 Olfml3 Ssbp2 Tmub1 Sulf2 Klhdc2 Col6a3 Hic1 Gapdh-ps14 Timp2 Fn1 Pim1 Col6a2 Lama4
Mest Pkdcc Ier5l Thbs2 Maf Tmsb4x Hdac5 Wwtr1 Trps1 Mmp13 Sfrp2 Gabarap Lrig3 Spred2 Fxyd6 Zfp36l1 Map1b Angptl2 Lrrtm1 Crabp2 Pias2 Man1a Tgfb3 Camk2n1 Sobp
Gm5815 Rps9 Gtf2i Fap Add3 Pcx Socs3 Gm4366 Gm13408 Kif26b Btg1 Nrp2 Cdh11 Fos Lgals3 Pabpc1 Epha7 Mta1 Hes1 Vegfb Rin2 Fhl1 Col16a1 Pcsk1n Col7a1
Pxk Jade1 Wdtc1 Hmgcr Col6a1 Rpl17-ps9 Parva Marcks Trib2 Ost4 Gstm2 Kdelr2 Kdelr1 Tm6sf1 Nt5dc2 Foxd1 Nr2f2 Actg2 Rack1 Lpar1 Nrp1 Spock1 Itgav Vegfa Dchs1
Gnas Diaph2 Igfbp4 Gm8730 Gdf5 Pcdh18 Ackr3 Col12a1 Maged1 Impdh2 Vgf Prss23 Scd3 Plscr3 Maged2 Col5a1 Fndc4 Egr1 Kdelr3 Scg2 Colec12 Thyn1 Klc4 Cebpb Ifitm1
Gas1 Rpl10-ps6 Lamb1 Gucy1b1 Eif4a2 Kdm7a Jund Smarcd3 Has2 Prdx5 Ptpra Rasa4 Ier2 AW822252 Col1a2 Grip2 Fam171a2 Nap1l1 Lgr4 Gm13889 St3gal2 Nrep Abca1 Dkk2 Arf5

Study: GSE150936
